Organism: Homo sapiens
Source: Enrichr library LINCS L1000 Chem Pert
Set type: genes differentially expressed after treatment with a drug or compound
Resource: https://clue.io/

Up-regulated or higher (69):
- ABCF2 (ATP binding cassette subfamily F member 2)
- ACAN (aggrecan)
- ADCYAP1 (adenylate cyclase activating polypeptide 1)
- AK2 (adenylate kinase 2)
- AKR1C2 (aldo-keto reductase family 1 member C2)
- AOX1 (aldehyde oxidase 1)
- AP3S2 (adaptor related protein complex 3 subunit sigma 2)
- APOE (apolipoprotein E)
- AQP1 (aquaporin 1 (Colton blood group))
- ARHGAP11A (Rho GTPase activating protein 11A)
- ARID1A (AT-rich interaction domain 1A)
- ARMCX6 (armadillo repeat containing X-linked 6)
- ATG13 (autophagy related 13)
- AZGP1 (alpha-2-glycoprotein 1, zinc-binding)
- B3GALT4 (beta-1,3-galactosyltransferase 4)
- BAX (BCL2 associated X, apoptosis regulator)
- BHMT2 (betaine--homocysteine S-methyltransferase 2)
- CA4 (carbonic anhydrase 4)
- CCND1 (cyclin D1)
- CDC42BPA (CDC42 binding protein kinase alpha)
- CFH (complement factor H)
- CREB1 (cAMP responsive element binding protein 1)
- DDX27 (DEAD-box helicase 27)
- DHRS12 (dehydrogenase/reductase 12)
- DNMT3L (DNA methyltransferase 3 like)
- DPM2 (dolichyl-phosphate mannosyltransferase subunit 2, regulatory)
- EI24 (EI24 autophagy associated transmembrane protein)
- EPHA3 (EPH receptor A3)
- EPOR (erythropoietin receptor)
- ERG (ETS transcription factor ERG)
- ETV2 (ETS variant transcription factor 2)
- GCAT (glycine C-acetyltransferase)
- GOLGB1 (golgin B1)
- GP9 (glycoprotein IX platelet)
- HDAC6 (histone deacetylase 6)
- HDGFL3 (HDGF like 3)
- HNRNPF (heterogeneous nuclear ribonucleoprotein F)
- IL1R2 (interleukin 1 receptor type 2)
- IREB2 (iron responsive element binding protein 2)
- ITIH3 (inter-alpha-trypsin inhibitor heavy chain 3)
- KDM6A (lysine demethylase 6A)
- KERA (keratocan)
- KRT5 (keratin 5)
- KRTAP9-9 (keratin associated protein 9-9)
- KSR1 (kinase suppressor of ras 1)
- LAP3 (leucine aminopeptidase 3)
- LEPR (leptin receptor)
- LMF2 (lipase maturation factor 2)
- MAB21L1 (mab-21 like 1)
- NAP1L1 (nucleosome assembly protein 1 like 1)
- NEU2 (neuraminidase 2)
- NOTCH1 (notch receptor 1)
- NUP85 (nucleoporin 85)
- PDS5A (PDS5 cohesin associated factor A)
- PLPBP (pyridoxal phosphate binding protein)
- PMVK (phosphomevalonate kinase)
- PNP (purine nucleoside phosphorylase)
- PSMG1 (proteasome assembly chaperone 1)
- RAB5A (RAB5A, member RAS oncogene family)
- RAP2A (RAP2A, member of RAS oncogene family)
- RSU1 (Ras suppressor protein 1)
- SMC1A (structural maintenance of chromosomes 1A)
- TAF1A (TATA-box binding protein associated factor, RNA polymerase I subunit A)
- TAF4 (TATA-box binding protein associated factor 4)
- WASHC3 (WASH complex subunit 3)
- ZNF783 (zinc finger protein 783)
- ZNF79 (zinc finger protein 79)
- ZNHIT2 (zinc finger HIT-type containing 2)
- ZNHIT6 (zinc finger HIT-type containing 6)

Down-regulated or lower (37):
IKBKB, AP1M2, GNPDA1, NR2F6, GATA3, MVB12B, LYRM1, ADAM5, CLDN7, CTTN, ATF1, DHRS2, QTMAN, IDS, STAT5B, TRAPPC6A, OXCT1, CHD3, ETF1, HTR3A, TIPARP, EPRS1, PLA2G4A, CDK5RAP3, POLG2,
GPR161, NRAS, MEF2C, MPP3, ELK4, CTSE, COMT, HNRNPH3, ACOT7, DEGS1, FTSJ1, ARAP2

Gene list: CPC014 PC3 24H-s1120-10.0
